Organism: Homo sapiens
Source: Harmonizome dataset LINCS L1000 CMAP Signatures of Differentially Expressed Genes for Small Molecules
Set type: small molecule perturbation
Association: gene-small molecule associations by differential expression of gene following small molecule perturbation
Measurement: gene expression by L1000 assay

Increased expression (192):
1060P11.3, AARS1, ABHD4, ADAMTS5, ADM, AKR1C1, AKR1C2, AKR1C3, ALDOA, ALDOC, ANKMY2, APOLD1, AQP8, AREG, ARHGEF2, ARHGEF40, ASNS, ATF3, ATF4, ATP1B1, BACE2, BAMBI, BCAS1, BGN, BHLHE40,
BHLHE41, BIRC2, BLCAP, BNIP3, BTG1, BTG2, CA4, CADM1, CAPN6, CARS1, CCND1, CD177, CD24, CD36, CDK14, CDK19, CDKN1A, CEACAM7, CEMIP, CES1, CFD, CLCA4, CLIC4, COL11A1, COL5A2,
COMP, COXFA4L2, CXCL8, DARS1, DDIT3, DDIT4, DHRS2, DHRS9, DMD, DNAJB2, DSC2, DUOX2, EFS, EGFR, EGLN3, EIF4EBP1, ENAH, ENO2, ENPP2, EPRS1, ERO1A, FABP4, FERMT2, FHL1, FOXO3,
FOXO4, FRY, FTH1, GABARAPL1, GADD45B, GAGE3, GCLC, GLA, GLUL, GPX2, GSN, GSTP1, GTPBP2, HERPUD1, HES1, HEY1, HILPDA, HK2, HLA-DQA1, HMOX1, HSPB8, ID1, ID3, ID4, IGFBP5,
IGL, INHBA, INHBB, ITGB5, KDM3A, KLF4, KLHL24, KRT14, KRT23, LGALS1, LITAF, LOXL2, LRP4, MAFF, MALT1, MAP1LC3B, MAPT, MARCKSL1, MFAP5, MIR22HG, MMP1, MMP12, MMP3, MMP7, MS4A12,
MTHFD2, MXI1, MXRA5, NBPF10, NEBL, NEDD9, NUPR1, OGA, OLFML2A, P4HA1, P4HA2, PALLD, PEA15, PFKFB3, PFKP, PGAM1, PGK1, PHGDH, PLCE1, PLOD2, PLPP3, POLD4, POSTN, PPP1R3C, PROM1,
PTPRR, QKI, RAB20, RAB32, RASGRP3, RIOK3, RNF128, RTN4, RUNX3, S100P, SAT1, SCARB1, SCGB2A2, SERTAD2, SLC2A1, SLC3A2, SLC6A8, SLC7A11, SMAD7, SOX4, SOX9, STC2, TBX3, TCF4, TF,
TFF1, TGFBI, TIMP3, TLE1, TMEM100, TMEM47, TNIP1, TXNRD1, VAT1, VCAN, VEGFA, WIPI1, WNT5A, WSB1, XIST, YAP1, ZMYM2

Decreased expression (158):
ABCC4, ACAT1, ACOT7, AHCY, ALDOB, APRT, AQP3, ATP1B3, ATP5ME, AURKA, B3GNT1, BDH1, BIRC5, BOP1, C1QBP, C7, CCNA2, CCNB2, CD320, CD47, CDC20, CDC25A, CDC25B, CDK1, CDK4,
CDKN3, CENPA, CFI, CHI3L1, CKS2, CTPS1, CYFIP2, DBF4, DCXR, DDC, DDX3Y, DEGS1, DHCR24, DLGAP5, DNPH1, DPYD, DUSP2, EBP, ELOVL6, EPHX2, F12, FAM3C, FASN, FBP1, FGB,
FIS1, FJX1, G3BP1, GAL, GALNT11, GFUS, GLS, GRWD1, H2AC8, H2BC12, H2BC12L, H2BC9, HMMR, HOMER2, HOPX, HSD17B10, HSPA8, HSPD1, ICMT, ITGA4, JPT1, KAZN, KDM5D, KIF20A, KIF23,
KPNA2, LBR, LGALS3BP, LSM4, LY6E, MAD2L1, MAN1C1, MAOA, MCUB, MELK, MKI67, MPC2, MRPL11, MRPL12, MRPL20, MRPL3, MRPS12, MRPS34, MTHFD1, MYC, NCAPH, NDUFB6, NHP2, NIPSNAP1, NIT2,
NME1, NOP56, NPY1R, NR2F2, NUTF2, OGDH, OXCT1, PBK, PCBD1, PCCB, PCLAF, PCNA, PLA1A, PLAAT4, PLK1, POLD2, POLE2, POLR2I, POLR2L, PPIB, PRC1, PSME1, PTGDS, PTTG1, RAN,
RAP1GAP, RGS4, RPS21, RRM2, S100A8, S100A9, SLC37A4, SLC3A1, SNRPF, SRGN, SRM, ST7, STOML2, SUCLG2, SYNGR2, TACC3, TDO2, TMPO, TMX4, TNFSF10, TOP2A, TRIM14, TRIP13, TRIP6, TUSC3,
TYMS, UBE2C, UBE2M, UBE2S, UNC13B, VPS13A, ZNF652, ZWINT

Gene list: BRD-K44432556_VU0418946-2_VCAP_24.0_h_10.0_um
